Organism: Homo sapiens
Source: Harmonizome dataset LINCS L1000 CMAP Chemical Perturbation Consensus Signatures
Set type: small molecule perturbation
Association: gene-small molecule associations by differential expression of gene following small molecule perturbation
Measurement: gene expression by L1000 assay

Increased expression (329):
GADD45A, LRPAP1, H2BC5, SLC22A1, AFM, NRG1, ANGPTL3, HTATSF1, ALDH8A1, APOF, SLC10A1, LECT2, NR1I3, SPP2, PTPN11, GOT2, LRAT, IMPG1, C9, ST6GAL1, DPYS, GYS2, LGMN, BHMT2, DST,
TAT, CYP2C8, F13B, BHMT, DDX1, CYP3A43, CORO2B, HAO1, CRHBP, RUVBL1, CYP2A6, PLG, MASP2, SLC16A2, CYP2C9, C8B, MBL2, F9, EHHADH, TAC3, GPR75, SERPING1, AKR1D1, RDH16, SERPINB10,
CYP3A4, LAG3, NABP1, GLYAT, KIF21B, ST18, ABCB11, TPM1, C8A, TNFSF15, SERPINA4, KNG1, ART4, SLC2A2, SH3TC2, KTN1, LPAR2, CSNK1G1, MAN2A1, CYP2D7, CYP1A2, HAMP, G6PC1, KLKB1, DAZL,
ELOVL6, HPD, CYP4A11, PIP4K2A, CHRDL1, AKAP6, AFAP1, SLC43A1, SLCO1B1, SHBG, APCS, ZNF780B, SCGB1D1, SLC22A7, NRXN3, CNMD, KIF26B, ETNK2, ZNF81, KDM8, HBE1, RPN2, FAM50B, ELAC2, SARDH,
ABCA6, ITGA10, CFHR5, PRG4, SLC16A4, RAP1A, UBE2G1, RSF1, CRP, NFASC, PROC, SLC7A2, UPB1, ASPA, HSD17B6, TBR1, ESRRG, CNR1, CFHR4, DMRT1, ACAN, SLC13A3, HSP90AB1, SMPD1, UBE4A,
TNFAIP1, CETN3, MOG, HGF, THNSL2, C11orf24, ACSM5, COL11A2, IGFBP1, GLS2, PAFAH1B1, ITIH4, MAP4K1, AKR1C4, GREM2, PPP1R16B, F12, GNAT2, CCL16, ERBIN, SRPK1, STX3, CSNK2A2, ACOXL, IL1RAPL1,
PURG, YES1, PDPR, STIM1, KIF2C, CSDE1, SLC38A4, HMBOX1, SOX10, P2RX7, NIN, EPRS1, CCDC102B, SIGLEC6, RPLP0, SKAP1, TRO, FETUB, FEZF2, KERA, CRISP2, PYCR1, ITGB7, PAH, SERPIND1,
IKZF3, DDX5, MGAT5, ARHGEF12, PARP1, CYP2B6, TBCA, LPA, MS4A2, ADD2, BMP6, SHANK2, PABPC3, FGF14, HMGB3, BTF3, HSD17B10, KIF13B, SCARF1, LGALS14, UGT2B4, SPTLC3, ABCA8, TUT4, LASP1,
MRPS30, SMTN, PPP2CB, CFHR2, RPS15, NUCLEOLIN, RING1, AGXT, ARID3A, OTC, AGT, TLL2, MLEC, MAP1B, NEUROG1, GCNT1, TMPRSS15, MCAM, ADCY3, ORM1, ADAMTS20, NES, CYP2E1, ATP5F1A, CYSLTR1,
HOXA1, GBA3, C6, MCCC2, PPEF2, PROM1, DHFR, CDO1, SULT2A1, DHX9, HPX, C2orf68, ROR1, TXNL4B, UXT, SLC11A2, ARSD, LUC7L3, DCC, GNAT3, ST8SIA3, FAM168B, SUN2, ARHGAP1, GJC2,
JAK1, NGFR, OTOR, ICAM4, HTR2C, FTCD, MVB12B, SCRG1, SLC17A9, MAGIX, PAM, POLR2B, ST3GAL6, CPN2, CES1, RHOBTB3, PIP, PTPN14, CDIP1, RGS3, MCC, HAS2, CCDC198, FGB, GALNT10,
MAGEA11, CYTL1, TENM1, CEACAM21, MPRIP, DESI1, LINC00574, TMPRSS6, WDR1, TCN2, DERL1, USH2A, KCND3, RBM39, ACO2, AMOTL2, MATN3, KRT75, PDE1C, GPX7, AMPD1, LTA, GABRR1, CNGA1, TOMM20,
RPS20, IGHMBP2, ITGA9, SERPINC1, CBX1, SEMG1, ADAMTS2, MIA2, PAK6, NTRK1, PLOD3, ADRA1D, RAB6B, SYCE1L, KNL1, SF3B2, REC8, KCNS3, PAPPA2, HAO2, LY6G6D, MYCN, MMP8, KIF3B, DRAP1,
AQP1, FABP1, RPL6, CYP26A1

Decreased expression (234):
SFMBT1, ATF5, CASP5, MRPL40, MGST2, AAGAB, SYK, CMTM6, ARF5, LSM4, MZT2A, PARP16, PLGRKT, CLEC7A, ZNF134, DIO2, KAT8, CDC45, CD86, ARMC9, ITPKA, MMP12, TTLL3, ZNF185, PKIG,
MAFB, RAD51B, C5AR1, TYROBP, MLH3, PGLS, STX4, ZFYVE9, CD209, ZNF419, ATP5MF, MRPS11, CLCA1, ATP6V1D, CAND1, NEURL1, ALOX12, ABHD11, NSUN3, SP110, PILRA, COMMD9, ALOX5, TMEM106C, LEPROT,
RAB8A, MTF2, TPSG1, MKS1, BARD1, ATOH1, PIP5K1A, CLEC4A, TNFRSF11A, CTSE, VDAC1, ZCCHC2, DTYMK, MAX, RAB20, CPVL, DMXL2, PRKAR2A, CD1B, DYNLRB1, LYRM9, SMPD2, THAP7, WDR73, SNRPF,
POP7, LYZ, FAM53B, VPREB3, CXCL3, PDCD6, OCA2, AKR7A2, HSD17B11, CAMK1, RPL22, DDO, NADK, CENPU, ERI2, HCK, EMC9, RANBP17, NEK4, JMJD7, CSF1R, ANKRD26, EPS15L1, PHEX, RPS21,
EIF4A1, EPOR, BEST2, SPINK4, CENPX, HLA-DMB, C1orf174, CHMP4A, ING2, COMMD4, NR2F6, FRK, ALOX15B, FCER1A, SERF2, CCR7, HEMK2, R3HDM2, ADTRP, MCM9, LSM7, AMD1, LRRFIP2, ATP5F1E, IL7R,
PPIC, SLC35E3, FCGBP, TLR8, HHLA2, REG1B, P2RX2, CBY1, CASP1, AP3S2, KCNK7, APRT, CLGN, MARCHF2, HOXD9, RIPK2, PALLD, CD1C, ZBTB48, STOML1, CHST5, RIBC2, KLF5, HIRA, OLFM1,
ZBTB24, TREM1, RASGRP2, ZSCAN5A, KCNJ6, LAMA1, RNF186, RBM47, DGAT1, GNAQ, GLB1, MAZ, NUP58, COA3, IQCE, PCSK1N, NDUFB11, ZSCAN16, SFT2D2, PPP4C, ATOX1, SMARCD2, EBNA1BP2, ZNHIT1, CLDN4,
EMC8, CD1E, SIGLEC7, PTK6, ADGRE3, OCEL1, CTPS2, SIVA1, KIF5C, CANT1, NFU1, MBD5, TDRD3, ZSCAN2, RPS27A, CDC42EP4, IFT56, GID8, EIF4E2, NQO1, PPCS, TUBA1A, ACADS, BACH1, HLA-DRB6,
YIPF6, ATP6V0D1, SERTAD3, TEX264, MCOLN3, RNF115, PPP2R2D, MANBA, RPS15A, TYRP1, RPL36, CEP70, WTAP, CDKN2C, CAMK1D, ADAP2, ZNF14, IRAK4, LY6D, GNA15, ZSCAN31, CLIC3, FCER1G, VIPR2, PPCDC,
NETO2, FCGR2A, DCK, ZBTB44, TCL1A, TMEM187, KDM4B, ZBTB25, CDHR2

Set: BRD-K44950949
